CPC004 HA1E 24H-erythromycin estolate-10.0
Homo sapiens, Enrichr library LINCS L1000 Chem Pert

Set type: genes differentially expressed after treatment with a drug or compound
Resource: https://clue.io/

Up-regulated or higher (65):
ABI2, ABL1, ADAMTS7, ADRB1, AGL, AK2, ALDH1A3, ARHGAP28, ATRX, BATF, CA12, CACYBP, CALU, CARHSP1, CASP6, CBFA2T2, CBLB, CCL17, CDK2, CEP104, CHRDL1, CLCN7, CYP2A7, DDX4, DLGAP1,
DLGAP4, DNAI2, DNAJC9, DNASE1L1, DSG2, DYNLT3, EFCAB11, EIF1AX, EP400, EPAS1, GH1, GMNN, GNB5, GPR12, H2AX, HTR3A, IL6ST, ITGA6, LILRB3, LMO4, LOC440434, LOC440792, MACROH2A1, MAPRE3, NALF2,
NAXD, NOTCH1, NUP214, PAIP1, POLR1HASP, PSG3, PTK2B, ST6GAL1, STK39, ZNF148, ZNF839, ZNF84, ZNF93, ZNRF4, ZP2

Down-regulated or lower (13):
ATP2B3 ANKRD2 KCNK7 ARID1A DENR CCKAR GP9 DFFB NOLC1 ABCC6 PRKG1 DCAF8 FAM149B1
